# APTO-253_SW 900

Organism: Homo sapiens
Source: Harmonizome dataset Tahoe Therapeutics Tahoe 100M Perturbation Atlas
Set type: drug perturbation
Association: gene-drug perturbation associations by differential expression of gene following drug perturbation
Measurement: gene expression by RNA-seq

APTO-253 perturbation in SW 900 cell line (Tahoe Therapeutics)

Increased expression (100):
- GAPDH (glyceraldehyde-3-phosphate dehydrogenase)
- CYP1B1 (cytochrome P450 family 1 subfamily B member 1)
- FTH1 (ferritin heavy chain 1)
- B2M (beta-2-microglobulin)
- HSP90AA1 (heat shock protein 90 alpha family class A member 1)
- EXT1 (exostosin glycosyltransferase 1)
- IFI27 (interferon alpha inducible protein 27)
- TXNIP (thioredoxin interacting protein)
- TXNRD1 (thioredoxin reductase 1)
- FTL (ferritin light chain)
- LOC102724023 (glutamine amidotransferase class 1 domain containing 3B)
- MT2A (metallothionein 2A)
- S100A6 (S100 calcium binding protein A6)
- HIF1A (hypoxia inducible factor 1 subunit alpha)
- NAMPT (nicotinamide phosphoribosyltransferase)
- CENPF (centromere protein F)
- TMSB10 (thymosin beta 10)
- ATP2B1 (ATPase plasma membrane Ca2+ transporting 1)
- PTMA (prothymosin alpha)
- HLA-B (major histocompatibility complex, class I, B)
- P4HA1 (prolyl 4-hydroxylase subunit alpha 1)
- LMNA (lamin A/C)
- PRRC2C (proline rich coiled-coil 2C)
- RNF145 (ring finger protein 145)
- NXN (nucleoredoxin)
- OSMR (oncostatin M receptor)
- VIM (vimentin)
- LY6E (lymphocyte antigen 6 family member E)
- SIK3 (SIK family kinase 3)
- NTN4 (netrin 4)
- NPM1 (nucleophosmin 1)
- TOP2A (DNA topoisomerase II alpha)
- KMT2E (lysine methyltransferase 2E (inactive))
- DDX24 (DEAD-box helicase 24)
- ABCA1 (ATP binding cassette subfamily A member 1)
- TPI1 (triosephosphate isomerase 1)
- NUCKS1 (nuclear casein kinase and cyclin dependent kinase substrate 1)
- DSTN (destrin, actin depolymerizing factor)
- S100A9 (S100 calcium binding protein A9)
- VEGFA (vascular endothelial growth factor A)
- IL6 (interleukin 6)
- KSR1 (kinase suppressor of ras 1)
- BCLAF1 (BCL2 associated transcription factor 1)
- UGCG (UDP-glucose ceramide glucosyltransferase)
- PABPC1 (poly(A) binding protein cytoplasmic 1)
- MKI67 (marker of proliferation Ki-67)
- MAP1B (microtubule associated protein 1B)
- YWHAZ (tyrosine 3-monooxygenase/tryptophan 5-monooxygenase activation protein zeta)
- MAPKAPK2 (MAPK activated protein kinase 2)
- PPIG (peptidylprolyl isomerase G)
- NEK7 (NIMA related kinase 7)
- RPL23 (ribosomal protein L23)
- PFN1 (profilin 1)
- SOS1 (SOS Ras/Rac guanine nucleotide exchange factor 1)
- YBX3 (Y-box binding protein 3)
- NR3C1 (nuclear receptor subfamily 3 group C member 1)
- STAT3 (signal transducer and activator of transcription 3)
- RPS19 (ribosomal protein S19)
- PELI1 (pellino E3 ubiquitin protein ligase 1)
- SSH1 (slingshot protein phosphatase 1)
- POTEF (POTE ankyrin domain family member F)
- ZSWIM6 (zinc finger SWIM-type containing 6)
- ELF3 (E74 like ETS transcription factor 3)
- EIF4A1 (eukaryotic translation initiation factor 4A1)
- ATP5F1E (ATP synthase F1 subunit epsilon)
- IFI6 (interferon alpha inducible protein 6)
- RBMS1 (RNA binding motif single stranded interacting protein 1)
- RPL34 (ribosomal protein L34)
- ANKRD28 (ankyrin repeat domain 28)
- GALNT2 (polypeptide N-acetylgalactosaminyltransferase 2)
- NQO1 (NAD(P)H quinone dehydrogenase 1)
- BICC1 (BicC family RNA binding protein 1)
- FOSL1 (FOS like 1, AP-1 transcription factor subunit)
- CRIM1 (cysteine rich transmembrane BMP regulator 1)
- SVIL (supervillin)
- FBXO32 (F-box protein 32)
- HSPB1 (heat shock protein family B (small) member 1)
- RDX (radixin)
- RHEB (Ras homolog, mTORC1 binding)
- PSMD12 (proteasome 26S subunit, non-ATPase 12)
- DARS1 (aspartyl-tRNA synthetase 1)
- MX2 (MX dynamin like GTPase 2)
- RUNX2 (RUNX family transcription factor 2)
- UBE2K (ubiquitin conjugating enzyme E2 K)
- GOLGA4 (golgin A4)
- CUL3 (cullin 3)
- NRP1 (neuropilin 1)
- CXCL8 (C-X-C motif chemokine ligand 8)
- PLOD2 (procollagen-lysine,2-oxoglutarate 5-dioxygenase 2)
- RPL32 (ribosomal protein L32)
- SOX4 (SRY-box transcription factor 4)
- RNF213 (ring finger protein 213)
- SPATS2L (spermatogenesis associated serine rich 2 like)
- FNBP1 (formin binding protein 1)
- MATR3 (matrin 3)
- STAT1 (signal transducer and activator of transcription 1)
- MTMR3 (myotubularin related protein 3)
- BTBD7 (BTB domain containing 7)
- SLC38A1 (solute carrier family 38 member 1)
- TAF7 (TATA-box binding protein associated factor 7)

Decreased expression (100):
HMGA2 FN1 ASPH NRG1 PTGS2 ITGA2 NDRG1 HSPA5 GRB10 EFNA5 TRIO HNRNPA2B1 CANX ERRFI1 KCNMA1 ITGA1 INTS6 SLC5A3 AKAP12 APBB2 SYT1 RAI14 TFPI2 SQSTM1 LOXL2
CADM1 AEBP2 LRRC23 MAML2 AGAP1 LIMCH1 SCD SLC38A2 SLC35F3 NUMB AHNAK MAP4K4 SMURF2 DUSP6 FAT1 SPDYA MCL1 RERE FBXO11 HNRNPH1 WWTR1 FLNB NRIP1 DNAH5 PTK2
ZC3HAV1 SFRP1 ZMIZ1 TGFB1 FAM20C AGO2 MACF1 TPT1 TBC1D22A PRELID2 SLC20A1 TAS2R14 TMEM156 TGFA KLF12 TBC1D8 ATXN1 CTBP2 IGFBP3 SOD2 ANTXR2 HPCAL1 WNK1 PLEC GPC6
SEMA4B SHB CNIH3 FLNA LAMC1 AHNAK2 SPTBN1 CRK ANKRD11 SOX5 FERMT2 SEMA4A FMNL2 ATG7 NABP1 BICD1 ACTN1 ITGA3 NT5E ERO1B DDX60 PPFIBP1 RUNX1 CALU ARF1
